# Panobinostat_SNU-423

Organism: Homo sapiens
Source: Harmonizome dataset Tahoe Therapeutics Tahoe 100M Perturbation Atlas
Set type: drug perturbation
Association: gene-drug perturbation associations by differential expression of gene following drug perturbation
Measurement: gene expression by RNA-seq

Panobinostat perturbation in SNU-423 cell line (Tahoe Therapeutics)

Increased expression (100):
MYH9, FN1, VCL, SPARC, EXT1, USP9X, PABPC1, TRIO, LAMP2, ZSWIM6, MKI67, ANKRD1, ANLN, HUWE1, TXNRD1, SFTPA2, TGFB2, NEDD4L, CENPF, CRIM1, SPAG9, FLNA, SH3RF2, GMDS, ALCAM,
MCTP1, PALLD, ARID5B, ARL15, CORO1C, ARHGAP26, HIF1A, AGTPBP1, ITGB1, TOP2A, AKAP13, NONO, THBS1, TUSC3, ATP1B3, PHC2, PRKDC, GALNT2, SPTAN1, EPB41L2, SLC38A2, DIAPH3, FLNB, RB1CC1, CNKSR3,
SEMA3C, FAF1, R3HDM1, BCKDHB, KMT2C, PTPN1, VMP1, PRKCA, ARHGAP29, PCNX2, APLP2, PCLO, ACTN1, PHLDB2, ABTB2, SBF2, BICC1, NRXN3, MICAL2, RSU1, B3GALT1, NABP1, ENAH, ARHGEF12, PHLDA1,
SDK1, CUL4B, TIMP2, NHS, KIAA1958, ACTN4, IPO7, SMC4, CD44, UBE3D, DOCK4, KIF11, SMYD3, ZNF217, PSME4, ACSL4, EEA1, STARD13, TAOK3, IGF2R, CCDC88A, NCOA3, CPEB4, TOX2, TMSB10

Decreased expression (100):
AKAP12, IGFBP3, HSPA5, PDE10A, HSP90B1, KCNMA1, GRIN2A, NAMPT, FTH1, FRMD4A, MAGI2, PAPPA, VCAN, ABCA1, EGFR, RAI14, AGAP1, GBE1, IMMP2L, SLC38A1, TNS3, SOD2, ZMYND8, NDRG1, CADM1,
ARID1B, BTG1, MYOF, MMP12, DIAPH2, ZNF292, AHNAK, HLA-E, RBMS3, ERO1A, IFIT3, RBM39, SQSTM1, MT2A, LDHA, GNAS, LOXL2, IFI16, TPT1, AFF3, HMGA2, AKT3, WSB1, CDH13, RBPJ,
IL1RAPL1, ZBTB38, RNF213, PARP14, LPP, FMNL2, IER3, EIF2AK2, LOC112694756, SLC41A2, ADM, MARCKS, LOX, P4HB, CANX, INSIG1, STC1, NAV2, UBE2E2, ZHX2, VIM, NPEPPS, BBX, KIF13A, SNX9,
ATRX, COL6A3, HLA-A, MX1, KMT2E, DDX17, FRMPD4, DHRSX, MXI1, CLMP, FAM20C, STAG2, ADAM12, CXCL8, EXOC4, PLSCR1, AFF4, CALR, MAP3K5, SUPT3H, DOCK5, ARHGAP22, N4BP2L2, MT1X, EDIL3
